Organism: Mus musculus
Source: Enrichr library HDSigDB Mouse 2021
Set type: gene signatures collected for Huntington's disease research
Resource: https://www.hdinhd.org/

Genes (20):
Usp9x, Thnsl2, Uty, Ddx3x, Ddx3y, Rgmb, Peg3, Kdm6a, Zxdb, Pwwp3b, Usp9y, Churc1, Rps4x, Slitrk4, Gstt1, Eif1ax, Kdm5c, Zfx, Psph, Kdm5d

Gene list: Genes Up-Regulated In Expression In VUB01 Vs VUB03 NPCs GSE7178
Study: GSE7178
